# BRD-K09991945_GSK-3-inhibitor-II_HT29_24_h_0.12_um

Organism: Homo sapiens
Source: Harmonizome dataset LINCS L1000 CMAP Signatures of Differentially Expressed Genes for Small Molecules
Set type: small molecule perturbation
Association: gene-small molecule associations by differential expression of gene following small molecule perturbation
Measurement: gene expression by L1000 assay

Increased expression (47):
1060P11.3 ABCG2 AGR2 ANO10 AREG BPHL CCL4 CCND1 CD3D CHI3L1 CPS1 DNAJC6 DSP ELF3 EPCAM FGFR3 GDF15 GLDC GOLM1 GSTM1 GSTM2 HIGD1A ICAM1 IGLV2-23 IL32
IL6R ISOC1 JPT1 NAP1L3 PNMA1 PSMG1 PTCH1 PTGDS RAMP1 RGS1 RHOF SELENOP SH2D1A SLC1A4 SPINK1 TFRC TM4SF1 TM9SF3 TP53 TRBC1 VAMP8 ZMAT3

Decreased expression (50):
ADM, APOD, BCL11A, BLNK, CAMK2N1, CAV1, CLCA2, CNN3, CRELD2, CSTA, DKK3, DNMT3A, GJA1, HLA-DOB, HLA-DRA, HOXC6, IFI16, IFI44, IPO13, IRAG2, KLK5, LOX, MEIS2, NIBAN1, NOL3,
NSG1, OSBPL10, PAX5, PBX3, PCP4, PLEKHM1, PPP1R3C, PRUNE2, RAPGEF5, RNH1, RUBCNL, S100A8, SCGB1D2, SERPINB2, SHB, SHC1, SPARC, STC1, SWAP70, TPM2, TRIB2, TRIM2, UGCG, VPREB3, ZNF395
